Organism: Homo sapiens
Source: CM4AI KOLF21J CRISPRi Gene Perturbation Atlas, Harmonizome

Up-regulated genes (226):
A1CF, AANAT, ACP4, ACVR2A, ANKRD2, ANO3, AP2M1, AQP3, AQP7, ASF1B, ASPG, ASTL, ATP10A, ATP1A4, ATP6V1D, ATXN1L, B3GNT3, BEST3, BRD8, C11orf87, C17orf58, C3AR1, C3orf80, C4orf17, C8orf34,
C8orf48, CA5A, CCDC177, CDK20, CDK9, CENPH, CHRND, CHSY3, CIB3, CIST1, CLCNKB, CLDN10, CLEC18C, COMMD10, COPB2, COX6B1, CSMD3, CSNK1G2, CST11, CSTA, CXCL16, CXCR2, CYP1A2, CYP2A13, CYP2D6,
DCUN1D1, DMRT1, DNAAF3, DNAAF6, DNAJB13, DNAJC5B, DPEP2, DRD2, DRICH1, DUOXA1, DUSP29, DYDC1, ECM1, EFCAB9, EGR2, ESR1, F2RL2, FADS6, FAT2, FBXO47, FGL1, FLI1, FRK, FTH1, G6PC2,
GABRA6, GADL1, GAL3ST2, GATA4, GDF6, GDNF, GLRX5, GOLGA8N, GPR146, GPR26, GPR35, GRHL1, H4C11, HAGH, HCST, HNRNPA0, HS3ST6, HSPB8, HSPB9, IDI1, IDO2, IL16, IMPDH2, IMPG2, INHBB,
IRF4, ITIH6, KAT2A, KCNA3, KCNIP2, KCNK15, KEAP1, KLHL33, KLHL6, LAX1, LGALS4, LOC124901449, LPAR5, LRRC46, LRRC70, LRRN4, LY6K, MB, MC5R, MGAM2, MGST1, MIEF1, MTTP, MYH6, MYH7B,
MYL3, MYO1G, NACAD, NDP, NHLH1, NME7, NOTUM, NPIPB8, NPTN, NTN5, NTRK2, NUDT16, NUP50, OCSTAMP, OR1L8, OR5B2, OR6B1, OR9Q1, PADI4, PAX7, PCDHB11, PCDHB16, PCDHB5, PCDHB9, PFKFB1,
PIAS3, PIK3R6, PLA2G15, PLCZ1, PLPP4, PNMA6E, POM121L2, PON1, POTEI, PPY, PRAP1, PRODH2, PRR4, PRSS55, PTGER4, PTGS1, PTP4A1, PVRIG, RAB3C, RAD51AP2, RAD51B, RERGL, RHEBL1, RNASE6, RPS16,
RSPO1, RUNX1, S100PBP, S100Z, SCML4, SEZ6, SFTPB, SH3RF2, SLC11A2, SLC12A3, SLC22A24, SLC26A3, SLC46A2, SLC5A5, SMIM5, SOX1, SPAAR, SPAG6, SPATA22, STAP2, STKLD1, STRN3, TAF1L, TAS2R46, TDRD1,
TENT5B, TF, TLL2, TM4SF19, TMCO1, TMEM127, TMEM151A, TMEM45B, TMEM71, TMPRSS11B, TNFSF10, TRIM55, TSPAN1, TTN, TUBB, UNC80, UTS2R, VMO1, VSIG2, WNT11, WNT4, YJU2, ZFP92, ZFYVE28, ZNF182,
ZNF582

Silenced gene: CKS2
